Organism: Homo sapiens
Source: Enrichr library LINCS L1000 Chem Pert
Set type: genes differentially expressed after treatment with a drug or compound
Resource: https://clue.io/

Up-regulated or higher (149):
- AAGAB (alpha and gamma adaptin binding protein)
- ABAT (4-aminobutyrate aminotransferase)
- ABCA1 (ATP binding cassette subfamily A member 1)
- ABCC3 (ATP binding cassette subfamily C member 3)
- ADAM28 (ADAM metallopeptidase domain 28)
- ADGRB3 (adhesion G protein-coupled receptor B3)
- AJAP1 (adherens junctions associated protein 1)
- AKAP13 (A-kinase anchoring protein 13)
- AKT3 (AKT serine/threonine kinase 3)
- ALDH6A1 (aldehyde dehydrogenase 6 family member A1)
- ALDOB (aldolase, fructose-bisphosphate B)
- AMT (aminomethyltransferase)
- AMZ2 (archaelysin family metallopeptidase 2)
- ANKRD12 (ankyrin repeat domain 12)
- ANKRD2 (ankyrin repeat domain 2)
- APBB2 (amyloid beta precursor protein binding family B member 2)
- APEH (acylaminoacyl-peptide hydrolase)
- APOB (apolipoprotein B)
- APOE (apolipoprotein E)
- ARHGAP33 (Rho GTPase activating protein 33)
- ASIC2 (acid sensing ion channel subunit 2)
- ATG12 (autophagy related 12)
- ATIC (5-aminoimidazole-4-carboxamide ribonucleotide formyltransferase/IMP cyclohydrolase)
- ATN1 (atrophin 1)
- ATP6V0C (ATPase H+ transporting V0 subunit c)
- ATP6V0E2 (ATPase H+ transporting V0 subunit e2)
- ATP8A1 (ATPase phospholipid transporting 8A1)
- ATP9B (ATPase phospholipid transporting 9B)
- ATXN7L1 (ataxin 7 like 1)
- AURKA (aurora kinase A)
- AZI2 (5-azacytidine induced 2)
- B3GALT1 (beta-1,3-galactosyltransferase 1)
- BABAM2 (BRISC and BRCA1 A complex member 2)
- BAIAP2 (BAR/IMD domain containing adaptor protein 2)
- BCKDK (branched chain keto acid dehydrogenase kinase)
- BLOC1S1 (biogenesis of lysosomal organelles complex 1 subunit 1)
- BNC2 (basonuclin zinc finger protein 2)
- BTN3A3 (butyrophilin subfamily 3 member A3)
- BUB1 (BUB1 mitotic checkpoint serine/threonine kinase)
- C5 (complement C5)
- CACNA1D (calcium voltage-gated channel subunit alpha1 D)
- CACNA1I (calcium voltage-gated channel subunit alpha1 I)
- CACNB2 (calcium voltage-gated channel auxiliary subunit beta 2)
- CACTIN (cactin, spliceosome C complex subunit)
- CALY (calcyon neuron specific vesicular protein)
- CANT1 (calcium activated nucleotidase 1)
- CAPN1 (calpain 1)
- CASKIN2 (CASK interacting protein 2)
- CASP10 (caspase 10)
- CASP6 (caspase 6)
- CBLL1 (Cbl proto-oncogene like 1)
- CCL5 (C-C motif chemokine ligand 5)
- CCND2 (cyclin D2)
- CCNF (cyclin F)
- CCR3 (C-C motif chemokine receptor 3)
- CD200 (CD200 molecule)
- CD81 (CD81 molecule)
- CD84 (CD84 molecule)
- CD93 (CD93 molecule)
- CDH15 (cadherin 15)
- CDHR1 (cadherin related family member 1)
- CDKN1C (cyclin dependent kinase inhibitor 1C)
- CELSR3 (cadherin EGF LAG seven-pass G-type receptor 3)
- CENPN (centromere protein N)
- CEP97 (centrosomal protein 97)
- CFAP410 (cilia and flagella associated protein 410)
- CFH (complement factor H)
- CGGBP1 (CGG triplet repeat binding protein 1)
- CHIC2 (cysteine rich hydrophobic domain 2)
- CLDN18 (claudin 18)
- CLN3 (CLN3 lysosomal/endosomal transmembrane protein, battenin)
- CSN3 (casein kappa)
- CXCR1 (C-X-C motif chemokine receptor 1)
- DAG1 (dystroglycan 1)
- DAXX (death domain associated protein)
- DMAC2L (distal membrane arm assembly component 2 like)
- DNAH3 (dynein axonemal heavy chain 3)
- DOK4 (docking protein 4)
- DTL (denticleless E3 ubiquitin protein ligase adapter)
- DUSP14 (dual specificity phosphatase 14)
- EGOT (eosinophil granule ontogeny transcript)
- ELP4 (elongator acetyltransferase complex subunit 4)
- EP300 (EP300 lysine acetyltransferase)
- ERG (ETS transcription factor ERG)
- ERG28 (ergosterol biosynthesis 28 homolog)
- ERGIC3 (ERGIC and golgi 3)
- ERLIN1 (ER lipid raft associated 1)
- EVA1B (eva-1 homolog B)
- F13B (coagulation factor XIII B chain)
- FAM114A2 (family with sequence similarity 114 member A2)
- FDFT1 (farnesyl-diphosphate farnesyltransferase 1)
- FKBP1A (FKBP prolyl isomerase 1A)
- FN1 (fibronectin 1)
- FPR3 (formyl peptide receptor 3)
- FRS2 (fibroblast growth factor receptor substrate 2)
- GADD45A (growth arrest and DNA damage inducible alpha)
- GATA3 (GATA binding protein 3)
- GCAT (glycine C-acetyltransferase)
- GFOD1 (Gfo/Idh/MocA-like oxidoreductase domain containing 1)
- GLP2R (glucagon like peptide 2 receptor)
- GMCL1 (germ cell-less 1, spermatogenesis associated)
- GSTM1 (glutathione S-transferase mu 1)
- GTF2E2 (general transcription factor IIE subunit 2)
- GTSE1 (G2 and S-phase expressed 1)
- GYG2 (glycogenin 2)
- GYS1 (glycogen synthase 1)
- HCG4B (HLA complex group 4B)
- HEMK1 (HemK methyltransferase 1, mitochondrial release factors N(5)-glutamine)
- HESX1 (HESX homeobox 1)
- HIPK2 (homeodomain interacting protein kinase 2)
- HNRNPH2 (heterogeneous nuclear ribonucleoprotein H2)
- HSPH1 (heat shock protein family H (Hsp110) member 1)
- ICAM3 (intercellular adhesion molecule 3)
- KCND3 (potassium voltage-gated channel subfamily D member 3)
- LOC100170939
- LOXL1 (lysyl oxidase like 1)
- LYRM1 (LYR motif containing 1)
- MBNL2 (muscleblind like splicing regulator 2)
- MELK (maternal embryonic leucine zipper kinase)
- METTL4 (methyltransferase 4, N6-adenosine)
- MYBL2 (MYB proto-oncogene like 2)
- MYLK (myosin light chain kinase)
- NOC2L (NOC2 like nucleolar associated transcriptional repressor)
- NOL3 (nucleolar protein 3)
- ODR4 (odr-4 GPCR localization factor homolog)
- PKIG (cAMP-dependent protein kinase inhibitor gamma)
- PKP3 (plakophilin 3)
- PLXNA1 (plexin A1)
- PROS1 (protein S)
- PTK2B (protein tyrosine kinase 2 beta)
- RPAP1 (RNA polymerase II associated protein 1)
- RPL18 (ribosomal protein L18)
- SBSPON (somatomedin B and thrombospondin type 1 domain containing)
- SCP2 (sterol carrier protein 2)
- SIKE1 (suppressor of IKBKE 1)
- SLC22A1 (solute carrier family 22 member 1)
- SLC35F2 (solute carrier family 35 member F2)
- SLC35F6 (solute carrier family 35 member F6)
- SLC3A2 (solute carrier family 3 member 2)
- SMC1A (structural maintenance of chromosomes 1A)
- SOX11 (SRY-box transcription factor 11)
- STK10 (serine/threonine kinase 10)
- SYNGR3 (synaptogyrin 3)
- TAF1A (TATA-box binding protein associated factor, RNA polymerase I subunit A)
- TMEM258 (transmembrane protein 258)
- TP53 (tumor protein p53)
- USP22 (ubiquitin specific peptidase 22)
- WDR26 (WD repeat domain 26)
- ZNF451 (zinc finger protein 451)

Down-regulated or lower (99):
- ENPP1 (ectonucleotide pyrophosphatase/phosphodiesterase 1)
- KCNQ2 (potassium voltage-gated channel subfamily Q member 2)
- NHLRC2 (NHL repeat containing 2)
- ARHGEF18 (Rho/Rac guanine nucleotide exchange factor 18)
- CSGALNACT2 (chondroitin sulfate N-acetylgalactosaminyltransferase 2)
- CCNC (cyclin C)
- NRG1 (neuregulin 1)
- BRD4 (bromodomain containing 4)
- DIO1 (iodothyronine deiodinase 1)
- PATJ (PATJ crumbs cell polarity complex component)
- NPR1 (natriuretic peptide receptor 1)
- ATF1 (activating transcription factor 1)
- IFNA14 (interferon alpha 14)
- ATP2B2 (ATPase plasma membrane Ca2+ transporting 2)
- MTHFD2 (methylenetetrahydrofolate dehydrogenase (NADP+ dependent) 2, methenyltetrahydrofolate cyclohydrolase)
- ADAM17 (ADAM metallopeptidase domain 17)
- NOS2 (nitric oxide synthase 2)
- EZH2 (enhancer of zeste 2 polycomb repressive complex 2 subunit)
- IMPDH1 (inosine monophosphate dehydrogenase 1)
- TAF6 (TATA-box binding protein associated factor 6)
- PARM1 (prostate androgen-regulated mucin-like protein 1)
- APMAP (adipocyte plasma membrane associated protein)
- NOX4 (NADPH oxidase 4)
- CUL9 (cullin 9)
- PPP4C (protein phosphatase 4 catalytic subunit)
- KCNJ12 (potassium inwardly rectifying channel subfamily J member 12)
- KRT15 (keratin 15)
- ARSD (arylsulfatase D)
- CNOT4 (CCR4-NOT transcription complex subunit 4)
- DLEC1 (DLEC1 cilia and flagella associated protein)
- LAMB1 (laminin subunit beta 1)
- YRDC (yrdC N6-threonylcarbamoyltransferase domain containing)
- TEDC2 (tubulin epsilon and delta complex 2)
- GPATCH1 (G-patch domain containing 1)
- CASP1 (caspase 1)
- CDC14B (cell division cycle 14B)
- KLK13 (kallikrein related peptidase 13)
- L1CAM (L1 cell adhesion molecule)
- ACLY (ATP citrate lyase)
- LIN7A (lin-7 cell polarity scaffold A)
- ITCH (itchy E3 ubiquitin protein ligase)
- IL1R1 (interleukin 1 receptor type 1)
- ZNHIT6 (zinc finger HIT-type containing 6)
- NPM3 (nucleophosmin/nucleoplasmin 3)
- IFFO1 (intermediate filament family orphan 1)
- PPIA (peptidylprolyl isomerase A)
- TEAD3 (TEA domain transcription factor 3)
- IL6ST (interleukin 6 cytokine family signal transducer)
- PPP2R3B (protein phosphatase 2 regulatory subunit B''beta)
- ITPR1 (inositol 1,4,5-trisphosphate receptor type 1)
- NPAS2 (neuronal PAS domain protein 2)
- CCDC30 (coiled-coil domain containing 30)
- IKBKB (inhibitor of nuclear factor kappa B kinase subunit beta)
- ZNF79 (zinc finger protein 79)
- PRDM2 (PR/SET domain 2)
- COPZ1 (coat protein complex I subunit zeta 1)
- HTR2C (5-hydroxytryptamine receptor 2C)
- GABBR2 (gamma-aminobutyric acid type B receptor subunit 2)
- PPAN (peter pan homolog)
- AOX1 (aldehyde oxidase 1)
- KAT2B (lysine acetyltransferase 2B)
- TMEM106C (transmembrane protein 106C)
- NCKAP1 (NCK associated protein 1)
- NPM1 (nucleophosmin 1)
- ARHGAP19 (Rho GTPase activating protein 19)
- BAG3 (BAG cochaperone 3)
- ZNHIT3 (zinc finger HIT-type containing 3)
- ZNF783 (zinc finger protein 783)
- CBFA2T2 (CBFA2/RUNX1 partner transcriptional co-repressor 2)
- KDM4A (lysine demethylase 4A)
- LRTM1 (leucine rich repeat transmembrane protein 1)
- ATP2B3 (ATPase plasma membrane Ca2+ transporting 3)
- NRIP3 (nuclear receptor interacting protein 3)
- CD24 (CD24 molecule)
- ZNHIT2 (zinc finger HIT-type containing 2)
- SMNDC1 (survival motor neuron domain containing 1)
- ZBTB24 (zinc finger and BTB domain containing 24)
- L1TD1 (LINE1 type transposase domain containing 1)
- LDB2 (LIM domain binding 2)
- KRT31 (keratin 31)
- NRP1 (neuropilin 1)
- ANAPC5 (anaphase promoting complex subunit 5)
- H2AC4 (H2A clustered histone 4)
- KRT16 (keratin 16)
- PTPN2 (protein tyrosine phosphatase non-receptor type 2)
- NRCAM (neuronal cell adhesion molecule)
- ACAA2 (acetyl-CoA acyltransferase 2)
- GNPAT (glyceronephosphate O-acyltransferase)
- FZD9 (frizzled class receptor 9)
- ZNF492 (zinc finger protein 492)
- CHML (CHM like Rab escort protein)
- CALU (calumenin)
- BNIP3 (BCL2 interacting protein 3)
- TBX10 (T-box transcription factor 10)
- PPP1CA (protein phosphatase 1 catalytic subunit alpha)
- NR4A3 (nuclear receptor subfamily 4 group A member 3)
- BCAR3 (BCAR3 adaptor protein, NSP family member)
- MOCS2 (molybdenum cofactor synthesis 2)
- ITGB4 (integrin subunit beta 4)

Gene set: CPC013 VCAP 24H-prestw-550-10.0
